Gene list: BYL-719 GSE64033 mcf7:158
Species: Homo sapiens
Database: Enrichr library MCF7 Perturbations from GEO
Study: GSE64033
Set type: genes differentially expressed in MCF7 cells after a perturbation
Resource: http://www.ncbi.nlm.nih.gov/geo/

Up-regulated or higher (302):
ZNF14 TUG1 BTG1 RHBDF1 MKRN1 RAMP2-AS1 CPNE3 LRP10 RPL7L1 STX16 IFI6 LRRC74BNL TACSTD2 RAB25 NUCB1 EIF3E RPL30 ACKR3 SNHG7 SLC16A12 RPL14 EIF4A2 RPL5 INIP ALPP
RPL41 MIR503HG SCARB2 RPL19P12 MXD4 QARS UBXN1 IRF9 APEX1 RNU1-1 KLK11 IL10 NPEPL1 DMC1 GATA3 AHCY YPEL3 CCNI TMEM238 RPS4X ESYT2 JUN VMP1 RPS28 ATOSA
H1-2 HSD17B7 FLNB GUSB RPL35 RPS10 TCF25 LITAF SOCS2 USP49 RUSF1 RNA18S5 MYL12A H2AC20 ZNF738 COL5A1 GJC1 NMD3 EID2B IL18 PRXL2A TOMM7 RPL35A RPL6 SNHG1
RPS20 ATP6V1G1 SPSB3 PERP PLSCR3 LILRB3 SLC39A6 SH3GLB2 RNVU1-7 RPS3A RPL21P28 ZNF876P ZFAND5 FOXA1 NCOA4 DDX51 RPL26 VPS51 SRRM2 RNVU1-18 DUSP19 SLC38A2 SAT1 EVL RPL18
S100A6 ORC6 CERS2 RPL13A CFAP418 ZNF581 MSH3 DDIT4 VAMP8 MYLIP RPL3 CTDSP2 CCN5 RNU1-3 EIF3L ST6GALNAC2 ADIRF CD24 PDCD7 GDF15 NRCAM FRAT2 TM4SF1 RPL22 BOD1
EZR LTA4H APPBP2 CST3 RPS29 IGBP1 ZDHHC8 LOC613037 SRSF6 PCBP2 LOC100128288 HEBP1 ARL16 S100P EIF1 FLJ43681 CIRBP COX6B1 MCMDC2 TMEM59 REEP5 RPL17 TBC1D9 RPL9 RPL7
RRP7BP FARSB SLC71A3P ESR1 NOP53 NUBPL SHCBP1 RPL12 RPS18 CDK7 PABPC1 TOMM20 C2orf69 RPS6KB1 ATP5F1EP2 CAMLG ZNF486 SMAD3 RPS11 LILRB1 JUND SLC25A51 SQSTM1 LAMA5 XBP1
RPL13AP6 RPL15 LRRC37BP1 ZDHHC7 LINC01018 DCDC2 AMY1C HSP90AB1 COX7A2L BAMBI MYOF KANSL3 ACTG1 SMIM14 ZNF549 EEF2 SPDEF ZNF430 GABARAPL2 ITPK1-AS1 AKR1C3 MYL12B SGSM2 KRT80 IFI27
EIF3F CYP1B1 MYH9 BMS1P1 TMBIM6 CDH1 PDE4C RPS8 MLPH TXNIP SNHG5 GNS FTL RPL19 VEZF1 RHOBTB3 THEM6 PIEZO1 AKR1D1 NDUFB5 RPL11 SNHG6 KRT13 PNPT1 XPNPEP3
RPL24 MSMB ZNF674 TMEM267 MAGT1 GSTK1 RPL4 H2AC18 CAV1 RPL21 LOC729603 ANXA3 OGA IRF2BPL RPL23AP64 CTSL UQCRBP1 GOLGA6L6 EFHD1 BLZF1 RPS13 ALCAM C17orf58 ELAPOR1 H2AC25
DAZAP2 RPL38 AHR DAPP1 RPL39 EPB41L4A-AS1 APOD ZFAS1 RAB11A NLRP8 CLCN7 MAT2A H2AC19 TGFBI CLDN3 BTF3 TCAF1 OCIAD1 HSP90AA1 KDM5B HILPDA RPLP1 GLUD1 ABHD17C RPL23
TMSB4X STC2 ZNF652 ZNF217 NOA1 DNAJC28 RPL31 PTPRF RPL27A XTBD1 RPS25 RPS16 RACK1 NQO1 RSL24D1 EIF3H ROCK2 MYO5C OSER1 NSA2 RPS9 APOE FKTN CDK5RAP3 EIF4B
POLR1D RPL7A

Down-regulated or lower (298):
ADRM1, AGR2, AHSA1, AIMP2, ANP32B, ANXA2P2, AP2S1, ARPC1A, ARPC5L, ASS1, ATOX1, ATP5F1B, ATP5MC1, ATP5MF, ATP5PB, ATP5PD, ATP5PF, AURKA, AURKAIP1, BCYRN1, BEX3, BMP7, BOLA3, BSCL2, C1QBP,
CALM3, CARHSP1, CCNB2, CCND1, CCND3, CD81, CDC20, CDCA5, CDK2AP1, CDK4, CDKN3, CENPB, CENPN, CFL1, CHCHD2, CHLSN, CKS1B, CKS2, CMC2, COX17, COX4I1, COX5A, COX5B, COX6C, COX7A2,
COX7B, COX8A, COXFA4, CRABP2, CYBA, CYC1, DAD1, DBI, DCTPP1, DDT, DNAJA1, DNAJC8, DNAJC9, DNLZ, DNMT1, DYNLL1, EBNA1BP2, EBP, ECHS1, EDF1, EEF1A2, EIF4A1, EIF4E2, ELOC, ENO1,
FAU, FBL, FDFT1, FKBP4, G6PD, GAPDH, GHITM, GINS2, GLA, GLO1, GLRX5, GPI, GPX4, GSPT1, GTPBP4, GTPBP6, H2AJ, H2AZ1, H2BC12, H3-3A, H4C3, HDDC2, HES6, HIGD1A, HMGCS1,
HMGN1, HNRNPA2B1, HNRNPAB, HNRNPD, HSPA8, HSPB1, HSPE1, IFITM2, ILF2, IMP3, IMP4, IRX3, KPNA2, KRT8, LAGE3, LDHA, LDLR, LGALS1, LSM2, LSM3, LSM4, MANF, MCM6, MDH1, MDH2,
MGP, MIF, MRGBP, MRPL13, MRPL22, MRPL36, MRPL37, MRPL41, MRPL51, MRPS24, MRPS6, MSRB1, MSRB2, MT1A, MT1X, MT2A, MYL6, NDUFA12, NDUFA2, NDUFA3, NDUFA8, NDUFAB1, NDUFB10, NDUFB2, NDUFB8,
NDUFB9, NDUFS3, NDUFS5, NDUFS8, NHERF1, NHP2, NME1-NME2, NOL11, NOL7, NPM3, NUCKS1, NUDC, NUDT5, NUP37, NXT1, OAZ1, PA2G4, PAFAH1B3, PAQR4, PARK7, PCLAF, PCP4, PDCD5, PFN1, PHGDH,
PNP, PNPO, POLE3, POLE4, POLR2G, POMP, PPP2CA, PPP4C, PRC1, PRDX1, PRDX5, PRELID1, PRICKLE4, PSMA4, PSMA5, PSMA6, PSMB1, PSMB2, PSMB3, PSMB4, PSMB5, PSMB6, PSMB7, PSMC1, PSMC2,
PSMC3, PSMC5, PSMD14, PSMD6, PSME2, PTTG1, PTTG3P, PUF60, QPRT, RAB5IF, RAD51C, RAN, RANBP1, RBM14, RCC2, ROMO1, RPA3, RPL10A, RPL13AP3, RPL13AP5, RPL18A, RPL8, RPLP2, RPS15A, RPS19,
RPS2, RPS26P11, RPS3, RPS6, RPSA2, RRP36, S100A10, S100A11, SAE1, SARNP, SCD, SDF2L1, SDHB, SEC61B, SEPHS2, SF3B4, SKIC8, SLC25A39, SLC25A5, SLC35B1, SLIRP, SNRNP25, SNRPA1, SNRPB, SNRPD2,
SNRPF, SNRPG, SOD1, SPINT2, SRSF1, SRSF2, SSR4, STOML2, STRA13, SUCLG1, SUMO3, TACO1, TBCA, TECR, TFF1, THOC7, TIMP1, TMA7, TMED10P1, TMED9, TMEM205, TMSB10, TOMM40, TOMM5, TOMM6,
TPD52L1, TPI1, TRMT112, TRMT5, TUBA1A, TUBA1B, TUBA1C, TUBB, TUBB3, TUBB4B, TXN, TXNDC17, UBB, UBC, UBE2C, UBE2M, UBE2T, UQCC2, UQCRFS1, UQCRQ, VDAC3, YBX1, YWHAQ
